Organism: Homo sapiens
Source: Harmonizome dataset DeepCoverMOA Drug Mechanisms of Action
Set type: drug perturbation
Association: gene-small molecule associations by differential expression of gene following small molecule perturbation
Measurement: protein expression by mass spectrometry

High expression (100):
- POF1B (POF1B actin binding protein)
- PIP (prolactin induced protein)
- TPGS2 (tubulin polyglutamylase complex subunit 2)
- AZGP1 (alpha-2-glycoprotein 1, zinc-binding)
- ZNF12 (zinc finger protein 12)
- JPT1 (Jupiter microtubule associated homolog 1)
- MSH5 (mutS homolog 5)
- CYP24A1 (cytochrome P450 family 24 subfamily A member 1)
- SDCCAG8 (SHH signaling and ciliogenesis regulator SDCCAG8)
- PTPN18 (protein tyrosine phosphatase non-receptor type 18)
- ZNF324 (zinc finger protein 324)
- DOP1A (DOP1 leucine zipper like protein A)
- TMSB10 (thymosin beta 10)
- ZNF584 (zinc finger protein 584)
- CENPK (centromere protein K)
- SLC35A4 (solute carrier family 35 member A4)
- PAH (phenylalanine hydroxylase)
- ZBED2 (zinc finger BED-type containing 2)
- PABPC1 (poly(A) binding protein cytoplasmic 1)
- SELENOI (selenoprotein I)
- COA4 (cytochrome c oxidase assembly factor 4 homolog)
- RPE (ribulose-5-phosphate-3-epimerase)
- FGD1 (FYVE, RhoGEF and PH domain containing 1)
- MGMT (O-6-methylguanine-DNA methyltransferase)
- S100A2 (S100 calcium binding protein A2)
- RECK (reversion inducing cysteine rich protein with kazal motifs)
- TDRD9 (tudor domain containing 9)
- ZBTB46 (zinc finger and BTB domain containing 46)
- NEU3 (neuraminidase 3)
- DRC9 (dynein regulatory complex subunit 9)
- NOVA1 (NOVA alternative splicing regulator 1)
- DONSON (DNA replication fork stabilization factor DONSON)
- TRIM23 (tripartite motif containing 23)
- GINS2 (GINS complex subunit 2)
- MRPL50 (mitochondrial ribosomal protein L50)
- LGALSL (galectin like)
- CCDC150 (coiled-coil domain containing 150)
- ACTL8 (actin like 8)
- NFKBIE (NFKB inhibitor epsilon)
- TJP1 (tight junction protein 1)
- ABRACL (ABRA C-terminal like)
- ZNF808 (zinc finger protein 808)
- ZNF224 (zinc finger protein 224)
- LYST (lysosomal trafficking regulator)
- RND3 (Rho family GTPase 3)
- GALNT18 (polypeptide N-acetylgalactosaminyltransferase 18)
- MCF2L (MCF.2 cell line derived transforming sequence like)
- HPS1 (HPS1 biogenesis of lysosomal organelles complex 3 subunit 1)
- PMF1 (polyamine modulated factor 1)
- CDC26 (cell division cycle 26)
- UBE2Q2 (ubiquitin conjugating enzyme E2 Q2)
- SPATA20 (spermatogenesis associated 20)
- ABCF1 (ATP binding cassette subfamily F member 1)
- DYNLRB1 (dynein light chain roadblock-type 1)
- TMC6 (transmembrane channel like 6)
- DOHH (deoxyhypusine hydroxylase)
- GTF2A1 (general transcription factor IIA subunit 1)
- NGFR (nerve growth factor receptor)
- RPLP1 (ribosomal protein lateral stalk subunit P1)
- CSTPP1 (centriolar satellite-associated tubulin polyglutamylase complex regulator 1)
- LRP12 (LDL receptor related protein 12)
- XTBD1 (XRN2 binding domain containing 1)
- SGK3 (serum/glucocorticoid regulated kinase family member 3)
- PGLS (6-phosphogluconolactonase)
- PLK2 (polo like kinase 2)
- COQ9 (coenzyme Q9)
- TLE5 (TLE family member 5, transcriptional modulator)
- CALB2 (calbindin 2)
- MAGEE1 (MAGE family member E1)
- SPC24 (SPC24 component of NDC80 kinetochore complex)
- TXN2 (thioredoxin 2)
- ITPRIPL1 (ITPRIP like 1)
- GDE1 (glycerophosphodiester phosphodiesterase 1)
- HAUS1 (HAUS augmin like complex subunit 1)
- PIH1D1 (PIH1 domain containing 1)
- CFAP36 (cilia and flagella associated protein 36)
- CCDC158 (coiled-coil domain containing 158)
- PPP1R2 (protein phosphatase 1 regulatory inhibitor subunit 2)
- PLA2G4B (phospholipase A2 group IVB)
- CRCP (CGRP receptor component)
- AXIN2 (axin 2)
- RNF145 (ring finger protein 145)
- ZNF226 (zinc finger protein 226)
- PANK3 (pantothenate kinase 3)
- GLMP (glycosylated lysosomal membrane protein)
- PACRGL (parkin coregulated like)
- MCTP2 (multiple C2 and transmembrane domain containing 2)
- RNF166 (ring finger protein 166)
- COX5A (cytochrome c oxidase subunit 5A)
- CCDC85B (coiled-coil domain containing 85B)
- FLII (FLII actin remodeling protein)
- N4BP2 (NEDD4 binding protein 2)
- UBE2F (ubiquitin conjugating enzyme E2 F (putative))
- ZNRF1 (zinc and ring finger 1)
- ALG3 (ALG3 alpha-1,3- mannosyltransferase)
- METTL25 (methyltransferase like 25)
- LIPE (lipase E, hormone sensitive type)
- HYPK (huntingtin interacting protein K)
- NAGA (alpha-N-acetylgalactosaminidase)
- CEP295 (centrosomal protein 295)

Low expression (100):
ALPK3 COL6A6 ADCY10 CELSR3 ENTPD7 KMT2B EVA1C SLC29A2 SP110 FER1L5 MAP2 ENO1 SIPA1L2 AFG1L MYH8 SLC49A4 NR1D2 AFAP1L1 NAA38 DNAJB9 COL7A1 GREB1 PLIN2 ZNF91 NCOA4
ACIN1 CEP112 SCN11A ABCC9 GJC1 TRIM62 TLL2 DYNC2LI1 ULK1 LYRM2 ZNF480 MISP3 ZC3H6 NDUFA11 RTN1 HACD1 PWWP2B TIMM8B UBXN2B BMPR2 CFD ABTB2 ZBTB4 RABIF MFSD8
OASL BCL7B AGA FAN1 MYO15B CHRNA5 GGT7 NLRC3 BAZ2B CALHM2 CALD1 BBS10 SGMS1 IFNGR1 TBC1D32 NAV2 FRMPD1 UFC1 PIM1 FANCF FXN PRX CGRRF1 JOSD1 KIF27
CCDC112 TM7SF3 FMNL1 CALU TPM4 FANCL PLEKHA8 CSGALNACT2 ZBTB6 ICAM5 ZNF101 PDE2A NAA80 PLEK BAHCC1 SLC4A11 ACOT8 ZNF107 NABP2 RNF223 ZNF672 C6orf47 ACAP3 DNAJC22 KLC1

Gene list: MK-3207
Link: https://pubchem.ncbi.nlm.nih.gov/compound/25019940
